Gene list: CPC012 PC3 6H-mls-0435555.0001-10.0
Species: Homo sapiens
Database: Enrichr library LINCS L1000 Chem Pert
Set type: genes differentially expressed after treatment with a drug or compound
Resource: https://clue.io/

Up-regulated or higher (40):
ABCD3, ADH5, AKR1C3, ALDH18A1, ALDH3A1, ALMS1, APOE, AQP1, ARL6IP1, ATXN10, AURKA, BATF, C1orf54, C5, CLDN7, CNTN1, COLGALT2, COPZ2, CORO1A, DICER1, DSG2, EMC7, FN1, FOXC2, GNL3L,
GOSR1, HSP90B1, HSPH1, IGHM, JPT2, MELK, MNAT1, NOS3, PHGDH, PHKB, PPFIBP2, PPP1R12B, SMYD3, SUB1, ZNF586

Down-regulated or lower (21):
- BAZ2A (bromodomain adjacent to zinc finger domain 2A)
- NR3C1 (nuclear receptor subfamily 3 group C member 1)
- IDH3A (isocitrate dehydrogenase (NAD(+)) 3 catalytic subunit alpha)
- ALG8 (ALG8 alpha-1,3-glucosyltransferase)
- FAM234B (family with sequence similarity 234 member B)
- AKR1A1 (aldo-keto reductase family 1 member A1)
- APMAP (adipocyte plasma membrane associated protein)
- P2RY14 (purinergic receptor P2Y14)
- ACAA2 (acetyl-CoA acyltransferase 2)
- P2RY2 (purinergic receptor P2Y2)
- CD68 (CD68 molecule)
- IL27RA (interleukin 27 receptor subunit alpha)
- AHCYL2 (adenosylhomocysteinase like 2)
- AKIRIN2-AS1
- ALG12 (ALG12 alpha-1,6-mannosyltransferase)
- BDH2 (3-hydroxybutyrate dehydrogenase 2)
- ATP6V0E1 (ATPase H+ transporting V0 subunit e1)
- ITIH4 (inter-alpha-trypsin inhibitor heavy chain 4)
- ITGA5 (integrin subunit alpha 5)
- RBCK1 (RANBP2-type and C3HC4-type zinc finger containing 1)
- AAGAB (alpha and gamma adaptin binding protein)
